Organism: Homo sapiens
Source: Harmonizome dataset CMAP Signatures of Differentially Expressed Genes for Small Molecules
Set type: small molecule perturbation
Association: gene-small molecule associations by differential expression of gene following small molecule perturbation
Measurement: gene expression by microarray

Increased expression (98):
ABHD18, ACOT11, ACVR1B, AGAP2, AKR1D1, ARHGAP35, ATF7IP, ATG10, BMP4, CALB2, CASP2, CATR1, CATSPERZ, CCIN, CCNO, CD58, CDC14B, CEL, CEP164, CLTB, COL7A1, CXCR2, CYP2A6, DENND2A, DIMT1,
DIO2, DLX2, DPEP2, DRICH1, DTX2, EMID1, EML3, EPHA1, FUT6, GABARAPL1, GAD2, GGA2, GNAQ, GNG3, GPR75, GSTT2, HABP2, HBB, ICA1, IFITM1, IFT70A, IGFBP1, INO80D, INPP4A, INSIG1,
KCNJ2, KIR2DS1, KRT17, LAT2, LCAT, LGALS4, LIMK1, MAPK11, MECOM, MINDY3, MYH3, NR4A2, NRP2, OSBPL10, PCDHA5, PCSK6, PDE4DIP, PHKG1, PIK3CD, PRELID3A, PRKAA1, PTPRR, PTPRU, RAB36, RBFA,
RBMS3, RFPL3S, RXRB, SAMD4A, SARS2, SCARB1, SCD, SFTPA2, SLA, SNCA, SPATA2L, STAT6, SULT2B1, SVIL, TFDP3, THSD4, TRPM1, UPK1B, UPK2, USP53, VHL, ZC2HC1C, ZMIZ2

Decreased expression (98):
ACSBG2 AGT AKR1B1 ANKRD2 ARHGAP22 ARPIN ASPHD1 ATAD5 BFSP1 C3orf36 C8A C9orf40 CASP5 CASS4 CBX8 CCDC198 CCNE1 CEMP1 CES1 CIDEB CLDN15 CLTCL1 CNN1 CNNM4 CPB1
CSRP3 CYP4F11 DNM3 DSPP ENO3 ERCC4 FAAP24 FKRP FLJ21369 FUT1 GLS2 GPATCH2L GRM4 GTF2A1 GUCY1A2 H2AC15 HOXA6 ICOS IDI2-AS1 IFNA17 IFNA8 IFT140 IMPG1 KANSL1L KANSL3
KRT20 LAX1 LOC157562 LOC202181 LTC4S LY86 MRAS MRM1 MRPL41 MTCP1 MTSS2 MYO15A NBEAL2 NDRG4 NOTCH4 OPRPN OTOF PBOV1 PHKG2 PLA2G1B PPP1R2C PPP2R3B PRB3 PRM2 PRSS12
RIBC2 RTL10 S1PR1 SAYSD1 SCUBE3 SLC25A28 SLC6A20 ST8SIA5 TDRD1 THNSL1 TIMP4 TINAGL1 TMEM53 TRMT9B TRPC5 TUBA3C TUT1 UGT8 VGF VGLL3 ZBTB22 ZCWPW1 ZNF480

Gene list: mebhydrolin-4211
